Gene set: MCF7 PREDNISONE 100NM 24H
Species: Homo sapiens
Database: Enrichr library Sciplex Drug Perturbation Signatures 2025
Set type: genes differentially expressed after treatment with a drug or compound
Resource: https://jaspar.elixir.no/

Up-regulated or higher (499):
ABHD11 ABHD2 ABR ACBD6 ACTR2 ADAMTS19 AFF4 AFTPH AGPAT3 AHCYL1 AKT2 ANAPC5 ANKFY1 ANKRD27 ANP32A ANP32B AP1S3 APOD APPBP2 ARB2A ARF1 ARHGAP12 ARHGAP24 ARHGEF11 ARID1A
ASAP2 ASPM ATAD2 ATP11C ATP13A1 ATP1A4 ATP2B4 ATP5F1C ATP5MJ ATP6V0D1 ATP8B1 ATP9A ATXN7 AURKA BABAM2 BANP BARD1 BAZ1A BCAS3 BCAS4 BRCA2 BRD4 BRI3BP BSG BTN3A3
BUD23 CADM1 CALM2 CALR CAMSAP1 CAND1 CAPNS1 CAPZA1 CASP8AP2 CBFA2T2 CBFA2T3 CBX5 CCAR1 CCDC6 CCDC85C CDK8 CELF1 CELSR2 CENPB CERS6 CHD8 CKAP2 CLASP2 CLDN3 CLDN7
CLEC16A CLTB CLTC CMSS1 CNKSR3 CNOT10 COBLL1 COG4 COMMD1 COX8A CPT1A CS CSDE1 CSNK1A1 CST3 CTBP2 CTCF CXXC5 CYB561 CYRIB DAND5 DCLK1 DHTKD1 DLG5 DLGAP3
DNAAF5 DNAJB14 DNM2 DNMT1 DST DTNA DTNB DYNLL2 ECE1 ECPAS EEA1 EEF1A2 EEF1D EIF2AK2 EIF4B EIF4G2 EIF4G3 ELOF1 ELP2 EMC10 ENO1 ENSA EPC1 EPS15L1 ERC2
ERMP1 EVL FAF1 FAM120A FANCA FANCC FARS2 FBXO34 FBXW8 FCHSD2 FGD4 FLNA FOXK2 FREM2 FRMD5 GAB2 GALNT10 GAPDH GFOD2 GLRA3 GMPS GNA13 GNAS GNB1 GOLGB1
GPATCH2 GPBP1L1 GPC6 GPR137 GRB2 GSE1 GSK3B GSPT1 GTF2H3 H1-10 HACD3 HELLS HELZ2 HIPK3 HIVEP3 HM13 HMGN1 HNRNPC HNRNPUL1 HS2ST1 HSCB HSDL2 IFI6 INSR IQANK1
IQGAP1 IREB2 ITSN2 JAK1 JMJD1C KAT6B KATNA1 KDELR1 KDM2A KIAA0232 KIF14 KIF23 KIF5B KIFBP KMT2A KMT5B KPNB1 KRT19 KTN1 LARGE1 LARP4B LARS2 LATS1 LCOR LGALS3BP
LIN7A LIN9 LMBR1 LMNB1 LMX1B LPP LRCH3 LRPPRC LRRC58 LRRFIP1 LUC7L3 MACC1 MACF1 MACROD1 MAST4 MCM4 MDGA2 MDK MEA1 METTL16 MGAT4A MICAL3 MIDN MINDY2 MINK1
MLLT10 MPHOSPH9 MPP2 MRPL13 MRTFB MSH2 MSI2 MYH10 MYO5C MYO9B MYOF MZT2A NAA50 NAV1 NBPF11 NBPF19 NCOA2 NDC1 NDUFS8 NECAB1 NECTIN2 NIN NKTR NOS1AP NPC1
NSD1 NSD2 NSD3 NUCKS1 NVL OFD1 OPHN1 OS9 OSBPL8 OTUD7B PA2G4 PABPC1 PACS1 PAN3 PANK1 PARD3B PARN PARP9 PBRM1 PBX1 PCSK6 PGR PHACTR2 PHAX PHGDH
PHLPP2 PI4KB PIEZO1 PIK3CB PLCB1 PLCD3 PLCG1 PLEC PLEKHB2 PLEKHM2 PODXL2 POGZ POLK POLR1B POM121C POTEF PPM1D PPP2R5E PRC1 PRELID1 PRKAR1B PRKDC PRPF40A PRR11 PRR14L
PRRC1 PRRC2C PSMA5 PSMC3 PSMD6 PSPC1 PTBP3 PTMA PTPN12 PXDN R3HDM1 R3HDM2 RAB10 RAB3D RAB6A RAD51C RAMP3 RAN RBCK1 RBM3 RDX REPS1 RERE RERG RIGI
RNF169 RNF4 RO60 ROBO1 RORA RPAP2 RPL13A RPL15 RPL19 RPL23A RPL32 RPL35 RPL36 RPL37 RPL8 RPLP0 RPLP1 RPLP2 RPN1 RPN2 RPS17 RPS19 RPS2 RPS23 RPS3
RPS9 RPSA RRBP1 RSL1D1 RSRC1 SCARB2 SCCPDH SEC11A SEC16A SEL1L SENP6 SERBP1 SETD2 SETD3 SF3B3 SGCG SIPA1L1 SLC12A9 SLC30A5 SLC37A1 SLC38A9 SLC39A6 SLC43A2 SLC4A10 SLC71A2
SLC7A2 SLC9A8 SLCO3A1 SLF2 SLMAP SMARCA4 SMARCB1 SMARCC1 SMG1 SMYD4 SND1 SNW1 SNX5 SP3 SPATS2 SPC24 SPG7 SPIRE1 SPPL2A SPPL3 SPRED2 SPTBN1 SPTLC2 SQLE SREBF1
SRPK1 SRRM2 SSR4 ST7L STARD10 STAT1 STX16 SUPT3H SUPT6H SURF4 SVIL SYNGAP1 SYTL2 TACSTD2 TAF3 TANK TAOK1 TBC1D22A TBC1D9B TBCE TBK1 TEAD1 TENM3 TGOLN2 THOC7
THRAP3 TLK2 TM9SF3 TMEM120B TMEM64 TMEM87B TNPO3 TNRC6B TOPBP1 TOR1AIP1 TP53 TPD52 TPI1 TPT1 TRIM25 TRIM37 TRIP11 TRRAP TSC22D2 TTC3 TTLL10 TUBA1B TUBA1C TUBD1 TUG1
UBA2 UBA6 UBE2D2 UBE2G1 UBE2G2 UBE2I UBE2J2 UBE2K UBXN4 UGCG USP9X UTP20 UVRAG VAC14 VAMP8 VAV2 VGLL4 VHL VIRMA VKORC1 VPS13D VPS72 WASF2 WDR62 WDR70
WWC1 WWP1 XRN1 XYLT1 YTHDF1 YWHAB ZBTB35 ZCCHC7 ZDHHC14 ZDHHC20 ZFAND3 ZFP36L1 ZFP36L2 ZKSCAN1 ZMYND8 ZNF148 ZNF217 ZNF609 ZNF638 ZNFX1 ZNRF1 ZNRF3 ZRANB3 ZSWIM5

Down-regulated or lower (500):
RASSF8, RB1CC1, CDC42SE2, CUL7, MTHFD1L, ENAH, QSOX1, SMG7, MPP7, GFPT1, SENP5, RPS14, RPS6KA5, ELMOD3, TRAPPC9, SMURF1, BPTF, MEF2A, SPAG9, VPS33B, RNF216, NEMF, DNAJC1, APBB2, MLLT3,
WDR47, PPIP5K2, TGIF1, IGF1R, CSAD, CRTC3, MAP3K1, COG5, SPTSSB, USP22, SMYD3, DMXL1, MRPL51, POLR1D, UBC, PROSER2, SNX13, MACROD2, VDAC2, RNF213, DDX5, WAC, DIS3L2, TFF1, GRHL2,
DSTN, MTMR14, LDLRAD3, GLI3, UBE4A, ARSD, TOMM20, FUT8, ATXN2, SNRPA, RAPH1, CAMK2D, EIF2AK3, SRSF4, CEBPZOS, ANKRD17, DNAAF9, KRT18, RIPOR3, VPS41, WIPF1, THOC2, WSB1, XBP1, SLC9A2,
ITPK1, BRWD1, FBXW4, ABL2, LRP1B, ANKS1B, CHD6, GNA14, INTS2, SPAG1, SGMS1, EIF3F, HNRNPD, KIF18A, MAPK1IP1L, MAP2K4, KLHL5, SOD2, SNRPC, PPME1, SH3BGRL, PDCD6IP, PCSK1N, SACK1H, RACK1,
UNC45A, JARID2, TXNIP, RPS8, RAB2A, TEX2, MAPKAP1, ANK3, NPTN, H2BC5, KLF6, ACACA, ITGB4, PARD6B, TMEM164, GALC, PTPRK, TASP1, ARFGEF1, FAXDC2, HMGCS1, DDR1, INPP4B, NRF1, PPP4R3B,
VANGL1, NEDD4, FOXP1, RPL4, LAMP2, TTC17, RPS11, RYK, RAB27B, DAPK3, M6PR, CDK6, SETDB1, H2AC6, DPP3, CORO1C, NDFIP1, ASCC2, SLC1A5, SCUBE2, CCND1, THSD4, VCL, ADGRV1, NMRAL1,
RHEB, MBTD1, FLNB, MCCC1, ORMDL2, SCAMP2, IDI1, GINM1, ADAM17, SLC25A16, FMN1, PRKCZ, VPS13A, PIAS1, MUC16, KIAA1958, SMARCA2, RPTOR, RPS29, SNX4, AVL9, SLC25A21, CHD1, HPCAL1, FRYL,
NPAS2, FAM120C, ERLIN2, YARS1, ZBTB44, MED23, CDYL, PDSS2, RAB2B, TPM3, MAL2, SOS1, RPS16, MED13, LGR4, MBNL3, FER, GPRC5A, ERO1A, CENPF, MALRD1, MRRF, TBC1D16, MKI67, MCM3,
IGFBP5, PGM2L1, FHIP1A, STC2, PLXDC2, ATRNL1, TGFB2, GSK3A, RANBP17, MAP3K4, MARF1, HAT1, RAPGEF1, DNAJC3, NIPBL, ATP6V1G1, MIPOL1, CARM1, RPS6, CCNI, ARHGEF10L, ASXL1, SKA2, SLC39A9, WIPI2,
SLU7, GNAQ, IL17RA, RABGAP1, DEPTOR, CADPS2, ITGAV, AFF1, LLGL2, SF3B4, UBR1, RAD23A, RB1, EMC3, RBM39, TBL1XR1, SYT10, RWDD2B, AKAP13, TANC2, SNED1, HEATR5A, TERF2IP, FERMT2, ATF6,
RGS6, ITM2C, SLC25A2, PPP1R12A, DGCR2, TPR, HMGA1, N4BP2, NCKAP1, SDK1, ODR4, ENTREP1, EMP2, MB21D2, ZNF512B, ABCB8, RIN2, NRIP1, TMOD3, PTRH2, AGPAT2, RPRD2, TTC7A, UBE2E3, ACIN1,
ZHX3, EXOC6B, RIMKLB, TRPS1, RABEP1, FGF13, ST6GALNAC2, ZFR, NUMB, RMND1, HSPB1, FDPS, CCN5, GALK2, NT5C3A, ATXN1, REV3L, TET3, NADSYN1, PJA2, PRICKLE2, CDK13, DDX17, CLASP1, TMEM87A,
RUSF1, TCF12, PCCA, UCP2, TACC1, RBPMS, PDCD4, UGDH, ATP5MF, NRCAM, NCOA3, ACTN4, CCNT1, NAALADL2, RNF121, PDZD8, MECP2, ZFAND6, CREBBP, ATXN3, ACTR3, GLCCI1, SPATA2L, POLR2A, STT3B,
ACTG1, FOXN3, SQSTM1, STAT3, PPIA, LMCD1, ARL6IP5, APLP2, VMP1, CSNK2A2, PSD3, NRP1, DCAKD, AHNAK, GFRA1, SMG6, EPS8, EMB, THADA, RBBP4, PGP, SH3RF1, ACER3, DSPP, MYO16,
TSTD1, SYNE2, KRT8, USP54, PPP1R13L, USP37, TAF1D, MAN1A2, NCAM2, KHDRBS1, DENND1A, MYO1E, CSTPP1, MZT2B, YAF2, PRKAG2, KIAA1217, COL5A1, TMEM131, TRPM7, RAB29, BRIP1, DSCAM, SLC38A1, S100A10,
GOLGA4, NEBL, DDX6, ZFHX3, PTGES2, DCDC2, CNTRL, ERBB4, MAML3, YWHAZ, SLC2A10, ROCK1, MCM9, PPM1H, GPATCH8, NCKAP5, DENR, ESCO1, SMAD3, KMT2C, FOXO3, ARHGAP17, DNAJC5, CASK, BMPR2,
TPM4, GOLM2, ATP2B1, CCDC47, AGR2, GON4L, CUX1, ATRX, NCOA1, MYO5A, USP32, ELP3, PAFAH1B1, ANKLE2, ARMH4, RPS21, PMEPA1, RTN4, CSE1L, ANKRD11, NT5C2, SUMF2, BMP7, MAP7, EIF3A,
KDM5B, NFAT5, PODXL, MAP4K5, TBC1D9, FASN, YLPM1, DNMBP, SLC44A2, COX6C, GTF3C4, RPL29, CLINT1, UBTF, PICALM, TMBIM6, PPIG, GRID1, SLC38A2, USP34, PERP, STK39, UBR3, MTA3, SFXN2,
IRF2BPL, CAPN8, SULF2, ABCA5, MYDGF, AP4M1, LRBA, LPCAT1, RTF2, NDUFC2, DDB2, ADAM10, TMX1, P4HTM, TM7SF3, HIF1A, GPR39, SEMA3C, PCDHB16, RHOBTB3, SLC3A2, NEK7, TSPAN13, DHX36, SLC24A3,
MCM6, CRYBG1, RINT1, NCOR1, CCT7, TECPR2, PDE8A, MAST3, TMEM178B, UBXN7, GYS1, UBA1, MXD1, HERC2, PSMB7, TAF7, MAP3K5, SCAF11, TSPAN15, RREB1, MYO19, EIF3B, CD47, ICE1, ADNP
